Organism: Homo sapiens
Source: Harmonizome dataset CMAP Signatures of Differentially Expressed Genes for Small Molecules
Set type: small molecule perturbation
Association: gene-small molecule associations by differential expression of gene following small molecule perturbation
Measurement: gene expression by microarray

Increased expression (100):
- MVB12B (multivesicular body subunit 12B)
- TUBA3C (tubulin alpha 3c)
- MINAR1 (membrane integral NOTCH2 associated receptor 1)
- GIMAP5 (GTPase, IMAP family member 5)
- ZNF287 (zinc finger protein 287)
- SUGP1 (SURP and G-patch domain containing 1)
- ADGRA2 (adhesion G protein-coupled receptor A2)
- CCDC177 (coiled-coil domain containing 177)
- SLC66A1 (solute carrier family 66 member 1)
- NOS1 (nitric oxide synthase 1)
- SLC10A1 (solute carrier family 10 member 1)
- TNFAIP6 (TNF alpha induced protein 6)
- RIN3 (Ras and Rab interactor 3)
- MFAP3L (microfibril associated protein 3 like)
- LIMCH1 (LIM and calponin homology domains 1)
- PAOX (polyamine oxidase)
- THBD (thrombomodulin)
- MLLT10 (MLLT10 histone lysine methyltransferase DOT1L cofactor)
- CSF1 (colony stimulating factor 1)
- ZNF230 (zinc finger protein 230)
- CEACAM21 (CEA cell adhesion molecule 21)
- MARK1 (microtubule affinity regulating kinase 1)
- GPR21 (G protein-coupled receptor 21)
- MMP24 (matrix metallopeptidase 24)
- ZNF225 (zinc finger protein 225)
- CNTFR (ciliary neurotrophic factor receptor)
- BTBD18 (BTB domain containing 18)
- USP22 (ubiquitin specific peptidase 22)
- BCL2 (BCL2 apoptosis regulator)
- SARM1 (sterile alpha and TIR motif containing 1)
- PDE4D (phosphodiesterase 4D)
- ARTN (artemin)
- CEMIP (cell migration inducing hyaluronidase 1)
- PTPN21 (protein tyrosine phosphatase non-receptor type 21)
- MAP1B (microtubule associated protein 1B)
- KCNJ15 (potassium inwardly rectifying channel subfamily J member 15)
- VWA5A (von Willebrand factor A domain containing 5A)
- SPOCK3 (SPARC (osteonectin), cwcv and kazal like domains proteoglycan 3)
- HOXA1 (homeobox A1)
- ZNF219 (zinc finger protein 219)
- MLX (MAX dimerization protein MLX)
- TNXB (tenascin XB)
- CELF2 (CUGBP Elav-like family member 2)
- DTNA (dystrobrevin alpha)
- COL4A6 (collagen type IV alpha 6 chain)
- APAF1 (apoptotic peptidase activating factor 1)
- POFUT1 (protein O-fucosyltransferase 1)
- MEFV (MEFV innate immunity regulator, pyrin)
- PRODH2 (proline dehydrogenase 2)
- FLT1 (fms related receptor tyrosine kinase 1)
- FOXN3 (forkhead box N3)
- IL22RA1 (interleukin 22 receptor subunit alpha 1)
- GPM6B (glycoprotein M6B)
- HIC2 (HIC ZBTB transcriptional repressor 2)
- IGFBP7 (insulin like growth factor binding protein 7)
- ASPN (asporin)
- ZC2HC1C (zinc finger C2HC-type containing 1C)
- IL1RN (interleukin 1 receptor antagonist)
- TMOD1 (tropomodulin 1)
- PAPOLG (poly(A) polymerase gamma)
- SLC2A11 (solute carrier family 2 member 11)
- RUNX1 (RUNX family transcription factor 1)
- ALOX5 (arachidonate 5-lipoxygenase)
- GPSM3 (G protein signaling modulator 3)
- VNN2 (vanin 2)
- ACTN2 (actinin alpha 2)
- SP100 (SP100 nuclear body protein)
- ATXN7L1 (ataxin 7 like 1)
- GAL3ST4 (galactose-3-O-sulfotransferase 4)
- ADH7 (alcohol dehydrogenase 7 (class IV), mu or sigma polypeptide)
- SMAD4 (SMAD family member 4)
- TCF7 (transcription factor 7)
- BAZ2A (bromodomain adjacent to zinc finger domain 2A)
- PLEKHF1 (pleckstrin homology and FYVE domain containing 1)
- MST1 (macrophage stimulating 1)
- PDCD2 (programmed cell death 2)
- ST7L (suppression of tumorigenicity 7 like)
- CHODL (chondrolectin)
- TRPC1 (transient receptor potential cation channel subfamily C member 1)
- NUP54 (nucleoporin 54)
- CLUHP3 (CLUH pseudogene 3)
- SWAP70 (switching B cell complex subunit SWAP70)
- ABCC9 (ATP binding cassette subfamily C member 9)
- TESK1 (testis associated actin remodelling kinase 1)
- AIMP2 (aminoacyl tRNA synthetase complex interacting multifunctional protein 2)
- PKP4 (plakophilin 4)
- NPHS2 (NPHS2 stomatin family member, podocin)
- MCM3AP (minichromosome maintenance complex component 3 associated protein)
- THOC5 (THO complex subunit 5)
- PMS2P3 (PMS1 homolog 2, mismatch repair system component pseudogene 3)
- TLE2 (TLE family member 2, transcriptional corepressor)
- ACSM3 (acyl-CoA synthetase medium chain family member 3)
- DAPK2 (death associated protein kinase 2)
- WDR55 (WD repeat domain 55)
- MAPK11 (mitogen-activated protein kinase 11)
- DCTN2 (dynactin subunit 2)
- GNA15 (G protein subunit alpha 15)
- GPATCH4 (G-patch domain containing 4 (gene/pseudogene))
- ITGA4 (integrin subunit alpha 4)
- GK3 (glycerol kinase 3)

Decreased expression (99):
ABCC2, ACE, ADAM23, ADGRB2, ADGRE2, C22orf46P, CAMKMT, CASP5, CBLIF, CCL2, CLCA1, CNGB3, COMP, CPNE7, CSGALNACT1, CUZD1, DGCR5, DOK5, ELP6, EYA3, FAM86C1P, FGF23, FKBP5, FRMPD1, GABRP,
GABRR2, GPR3, GPR75, GRM4, GTF2A1, H1-3, H2BC17, H4C4, HAMP, HESX1, HOXC10, HPR, HSPA1L, IFIT3, IFNA17, IL36RN, IQSEC2, JUNB, KCNN1, KDM5C, KDM8, KRT31, LAX1, LIME1, LLPH,
LMO2, LPAR4, MTA2, MTMR11, MTSS2, MYO15A, OLFML2A, OSBP2, PAIP2B, PDE12, PHEX, PLEKHO1, PRKG2, PRM2, PRR15L, PTGS2, PTK6, QPCTL, RAPGEFL1, RAPSN, RELB, RPA4, SCGB2A2, SCIN, SCUBE3,
SGK2, SLC16A6, SLC37A1, SLC5A2, SLC9A2, SOX12, SPATA1, SSBP3, STEAP4, SULT1B1, SUV39H2, TASL, TESPA1, TEX15, TLN1, TNFSF12, TNS2, TRABD, TRMT9B, VEGFB, WNT1, ZNF222, ZNF415, ZNF480

Gene list: theophylline-4228
